CRCGN015_MCF10A_48H:N17
Homo sapiens, Harmonizome dataset Carcinogenome Chemical Perturbation Carcinogenicity Signatures

1,2-epoxybutane 32.43 um perturbation at 48 h in MCF10A (Carcinogenome)

Set type: small molecule perturbation
Association: gene-small molecule perturbation associations by differential expression of gene following small molecule perturbation
Measurement: gene expression by L1000 assay

Increased expression (6):
NOSIP, USP6NL, ABHD4, PECR, MTHFD1, PRKX

Decreased expression (5):
- PSMD10 (proteasome 26S subunit, non-ATPase 10)
- TM9SF3 (transmembrane 9 superfamily member 3)
- PDLIM1 (PDZ and LIM domain 1)
- GRN (granulin precursor)
- S100A4 (S100 calcium binding protein A4)
